Organism: Homo sapiens
Source: Enrichr library LINCS L1000 Chem Pert
Set type: genes differentially expressed after treatment with a drug or compound
Resource: https://clue.io/

Up-regulated or higher (44):
NFIL3, ATP2B1, CYP1A1, ZNF787, FUBP1, SLC5A6, ZNF783, CEBPE, GOLGB1, ZNF821, LOX, ZNF79, AMDHD2, MBNL1, ARID5B, HMG20B, DHRS2, TRIM13, ZNHIT3, AURKA, GBE1, IL16, ASGR2, CCDC81, APOB,
BABAM2, BTBD2, EPB41L2, ZNHIT6, ATF4, PTMA, APEH, ADH5, HHEX, ESR1, ZSCAN12, ADRA1A, CD320, KIF5C, ERG, LOC100499177, CGGBP1, TLE1, ZNHIT2

Down-regulated or lower (53):
NR3C1, NPEPL1, ANGEL2, ALDH3A2, RGS5, CMAS, CDKN2D, EDA2R, HAVCR1, PLXNA1, ABCC5, HUS1, DTNA, CYLD, RREB1, PKLR, CCNC, COL4A3, CHP2, NOP14-AS1, RPA1, SLC3A2, AKT1, PPP1R14B, HMOX1,
AP1M2, ADAMTS7, WSB2, REEP4, PDE4DIP, CDH4, IGHM, ARHGAP28, CCHCR1, RPL18, RFPL2, HOMER2, BICD2, WNT7A, SOX11, IFT74, MOG, HTR3A, FZD9, NPR2, CNPPD1, STAMBP, IGFBP1, CDC42EP4, KIF18B,
ZMYM6, MPP3, SPINK2

Gene list: CPC004 HA1E 24H-betamethasone-10.0
